# progesterone_mouse_uterine horn_GDS187_ligand:48

Organism: Mus musculus
Source: Enrichr library Ligand Perturbations from GEO
Set type: genes differentially expressed after treatment with a ligand
Resource: http://www.ncbi.nlm.nih.gov/geo/

Up-regulated or higher (322):
Vegfa, Amd2, Rln1, Acod1, Bms1, Wdr75, Eif2s1, Bmp2k, Leprot, Surf2, Acss1, Scoc, Mphosph10, Ssr2, C030018P15Rik, Cldn4, Sel1l2, Hoxa11, Lgalsl, Uba5, Lyn, Nars1, Kcnd3, 2510039O18Rik, Stx12,
Dhcr24, Noct, Tubb3, Ddx41, Mat2a, Il3ra, Manf, Ank, Rpf2, Slc33a1, Rhob, Hspa1a, Alpl, Ppp1r15b, Cdo1, Dusp1, Bmal1, Pprc1, Afg2a, Wnt1, Lmo7, Igf1, Fzd1, Slc2a3, Sult1a1,
Il6, Acta1, Zbtb16, Zbtb35, Tubb2a, Tspan5, Npl, Ptk2b, Slc20a1, Sst, Clcn5, Acot7, Phox2b, Pgp, 4833441D16Rik, Dhx15, Il13ra2, Mrpl20, Nudt19, Klk1b21, Gtpbp4, Mapk12, Pkdcc, Pex11a, Hnrnpll,
Hspa5, Errfi1, Kpna1, Ftsj3, AI503316, Riok1, Mrpl12, Ccn4, Adh5, Kif5b, Tmem97, Nop2, Stip1, Timm8a1, Cdh11, Ggct, Id1, Ramp1, D9Ertd306e, Mgat2, Tsfm, P2ry2, Gcat, Taf9, Mafk,
Itih1, Hccs, Dus1l, Klk1b11, Kap, Mrps22, Pdia6, Nucb2, Ihh, Mak16, Clcc1, Hif1a, Olfm1, Ddx51, Pik3c2a, Uqcc2, Stim1, Pmpca, Rock2, Myd88, Per1, Cyp11a1, Ccdc142, Ddx21, Bysl,
Rrp12, Cnn2, Farsb, Timm23, Jmjd6, Clock, Srsf3, Bcat1, Mlec, Bcar1, Ckmt1, Ppp3r1, Creld2, Dnajc3, Sult2a2, Fasn, Mme, Mt2, Cited2, Abce1, Wdr43, Thumpd3, Sec14l1, Arg2, Fkbp11,
Nmd3, Wnt11, Gm12693, Rdx, Adipor1, Rpn1, Dbt, Pnpt1, Rmdn3, Fam151a, Sertad1, Srm, Vmp1, Selenos, B3galt2, Xdh, Cse1l, Fkbp5, Ptgs1, Sephs2, Pdzk1ip1, Ctps1, Rhoj, Kras, Ppa1,
Cdr2, Akap9, Tnfrsf21, Ppan, Col15a1, Slc35b1, Etnk1, Icam2, Eif1, Hnrnph2, Asgr1, Stx18, G6pdx, Hspa1b, Lrrc59, Hnrnph1, Tars1, Tmem147, Smim26, Xpnpep1, Snrpd3, Serp1, Pno1, Ripor2, Chst2,
Mrpl54, Hdc, Nop58, Egfbp2, Dnajb11, Naa15, Slc39a7, Cacybp, Mt1, Gm7775, Adamts1, Entr1, Gnl3, Slc61a1, Psme4, Pla2g10, Akirin1, Ybx3, Slc1a4, Wdr74, Utp4, Atp1a1, Bckdhb, Areg, Dnajb9,
Gcnt2, Klk1b9, Gnpnat1, Tsr1, Cycs, Pwp1, Ankrd13c, Nr4a1, Tmem167, Prelid3b, Psme3, Nhp2, Calca, Slc2a1, Luc7l3, Slc25a48, Fgf1, Nde1, Dpep1, Polb, Vma22, Gstm2, Ap2a2, Map3k6, Cldn3,
Fgf7, Ebna1bp2, C78893, Ncbp1, Chordc1, Dnajc21, Pim3, Gramd2b, Asns, Aif1, Ccng1, Fos, Plscr1, Pak1ip1, Nus1, Sgk1, Ltv1, Ss18l2, Adpgk, Nifk, Klk1b16, Ybx2, Tiparp, Chrd, Hopx,
Aars1, Tbcb, Aldh1a7, Rraga, Odc1, Rab26os, Ctla2a, Erp44, Pdk3, Gars1, Lrp6, Eln, Hsph1, Atf4, Klk1b5, Rpf1, Gnmt, Krt15, Klk1b26, Mrto4, Bcat2, Rbm26, Frmd6, Phlda3, Net1,
Senp6, Hbegf, Cyp26a1, Mthfd2, Lratd1, Kpna2, Slain1, Sec13, Rrs1, Mrpl16, Nme1, Adm, Tmem9b, Hspa14, Ap3m1, Grpel1, Rpl7l1, P4ha2, Srp19, Sec23b, Smndc1, Ube2s

Down-regulated or lower (278):
Wdr45 Kcnj9 Cxcr4 Emp1 Lamb3 LOC544903 Armc10 Maf1 LOC100045292 Igkv4-74 Cdh16 Lgals3 Aldoc Mfap4 Igkv15-103 Crebrf Sfrp1 Pheta1 Srp14 Rpa1 Lum Ces2g Pnrc1 Tnc Cmtm8
Vps41 Mov10 Tmeff2 Ndp Map1lc3b Nfic Rtn2 LOC634594 Flot2 Ppp2r2b Plin2 Arl4c Pkp3 Zbtb12 Scx Man1b1 Blnk Hmgn2-ps1 Ube4b Ywhab Xpc Zfp688 Phpt1 Ift70b Thy1
Gstt2 Gbp7 Fcgbp Ptpn22 Igkv4-91 Pon2 Tsn Pla2g7 Rev3l Zfhx3 Capn5 Reep6 Cpq Arpc1b Ifit3 Arhgef3 Ptprb Cripto Limch1 Slc15a2 Dkk2 Fn1 Txndc16 Dlx6 Rad51b
Fxyd3 Gss Myh14 Tacstd2 Epb41l4aos Dtl Mapk3 Gjb2 Or13c7c Efnb2 Cryz Ifit2 Mxd4 H2-Q10 Rab11fip5 Mcm3 Abca1 Gdpd3 Sord Trim25 IghmAC38.205.12 Igkv12-46 Abhd17a Adi1 Cebpzos
Sdc4 Gabarapl1 Zkscan14 Mxi1 F3 Adamdec1 Rhpn2 Ighv1-54 Ilf3 Mmp11 Zfp362 Tgif1 Slc1a1 Rab33a Rcan3 H2az2 Robo1 Pls3 Ces1d Cpxm1 Ezh1 Eipr1 Ifih1 Adra2c Anxa11
Ccdc6 Anpep Clu Abcb1a Igkv6-15 Rin2 Cd55 Cast Ptpn13 Dclre1a Tkt Igk-V1 Epb41l4a Mia Spata13 Gsta4 Casp6 Cxcl14 Zfp90 Ca12 Pltp Lrba Ak3 Epcam Pigk
Selenbp2 Hs1bp3 Mkrn1 Atp6v1c1 F5 Wasf2 Nsg2 Ctnnd2 Casp1 Chchd10 Dbp Tap1 Fmo1 Atp1a2 Mcm7 Igkv1-117 Serf1 Gbp3 Gab1 Igkv4-58 Igkv8-30 Cln6 Rora Rfx1 Ptprf
Arhgef28 LOC100505009 H2bc1 C80360 Nudt4 Efhd1 Mycl Angptl2 Sp100 Met Csnk1e Tec Sema3e Usp18 LOC100046359 Aldh1a3 Mast3 Tmem119 Nrep Psmb9 Smpdl3a Ifit1 Foxa2 Tmem40 AU040320
Igkv16-104 Cep250 Slc7a7 Dlx5 Ptgr1 Sgce Abca4 Rab17 Adgrg1 Nthl1 Npc1 Aaas Cirbp Pla2g6 Dbndd2 Gstt1 St6gal1 Eya2 Cyp4a10 Marcks Tspan12 Lgals3bp Cd83 Ighv1-74 Trappc12
Kitl Sqstm1 Prss23 Slc27a5 Hells Cacnb3 Brca1 Septin10 Nfib 2310010J17Rik A4galt Fbln2 Slc27a1 Hp1bp3 Cd24a Cyp4v3 Psmd3 Ypel3 Cpt1a Slc44a1 Apbb1 Lama3 H2bc4 Tmem106c Msx2
S100g Hebp1 Rai2 Ablim1 Apcdd1 Calb1 Hmgb2 Rps12 Hmgb3 Baiap2l1 Irs2 Pik3c3 Igkv4-71 Etfbkmt Stmp1 Med24 Ghr Fam107b Capg Pcdhga10 AU021092 Sox4 Tnip1 Pck2 Numa1
Ighd Ermp1 Adck1

Study: GDS187
